Organism: Homo sapiens
Source: Harmonizome dataset DeepCoverMOA Drug Mechanisms of Action
Set type: drug perturbation
Association: gene-small molecule associations by differential expression of gene following small molecule perturbation
Measurement: protein expression by mass spectrometry

High expression (99):
- ANGPTL4 (angiopoietin like 4)
- SPTA1 (spectrin alpha, erythrocytic 1)
- ZG16B (zymogen granule protein 16B)
- CYP24A1 (cytochrome P450 family 24 subfamily A member 1)
- TTLL4 (tubulin tyrosine ligase like 4)
- SASH1 (SAM and SH3 domain containing 1)
- TINAGL1 (tubulointerstitial nephritis antigen like 1)
- KLK6 (kallikrein related peptidase 6)
- SCD (stearoyl-CoA desaturase)
- PLIN2 (perilipin 2)
- DRC9 (dynein regulatory complex subunit 9)
- TMC4 (transmembrane channel like 4)
- NCOR1 (nuclear receptor corepressor 1)
- HAS3 (hyaluronan synthase 3)
- TCOF1 (treacle ribosome biogenesis factor 1)
- H1-2 (H1.2 linker histone, cluster member)
- PKLR (pyruvate kinase L/R)
- EPB41L1 (erythrocyte membrane protein band 4.1 like 1)
- PFKFB1 (6-phosphofructo-2-kinase/fructose-2,6-biphosphatase 1)
- WSB2 (WD repeat and SOCS box containing 2)
- PTPRD (protein tyrosine phosphatase receptor type D)
- MAP3K2 (mitogen-activated protein kinase kinase kinase 2)
- NR2C1 (nuclear receptor subfamily 2 group C member 1)
- RASSF3 (Ras association domain family member 3)
- CCDC158 (coiled-coil domain containing 158)
- PRR14L (proline rich 14 like)
- ELF3 (E74 like ETS transcription factor 3)
- DHRS3 (dehydrogenase/reductase 3)
- TACSTD2 (tumor associated calcium signal transducer 2)
- B2M (beta-2-microglobulin)
- ATP13A2 (ATPase cation transporting 13A2)
- H2AZ1 (H2A.Z variant histone 1)
- RPL9 (ribosomal protein L9)
- ALG10B (ALG10 alpha-1,2-glucosyltransferase B)
- F8 (coagulation factor VIII)
- ESAM (endothelial cell adhesion molecule)
- BTF3 (basic transcription factor 3)
- ADAM11 (ADAM metallopeptidase domain 11)
- PPIE (peptidylprolyl isomerase E)
- RPL18 (ribosomal protein L18)
- DERPC (DERPC proline and glycine rich nuclear protein)
- TPM4 (tropomyosin 4)
- GDF15 (growth differentiation factor 15)
- BRWD1 (bromodomain and WD repeat domain containing 1)
- PAFAH1B2 (platelet activating factor acetylhydrolase 1b catalytic subunit 2)
- RNF141 (ring finger protein 141)
- RNF145 (ring finger protein 145)
- ACTG1 (actin gamma 1)
- KLF3 (KLF transcription factor 3)
- HYLS1 (HYLS1 centriolar and ciliogenesis associated)
- RPLP0 (ribosomal protein lateral stalk subunit P0)
- VCAN (versican)
- ACSL3 (acyl-CoA synthetase long chain family member 3)
- H2BC20P (H2B clustered histone 20, pseudogene)
- RAD18 (RAD18 E3 ubiquitin protein ligase)
- ADM (adrenomedullin)
- PIP (prolactin induced protein)
- SIPA1L2 (signal induced proliferation associated 1 like 2)
- RPS16 (ribosomal protein S16)
- RGN (regucalcin)
- KLF4 (KLF transcription factor 4)
- TRIAP1 (TP53 regulated inhibitor of apoptosis 1)
- PFN1 (profilin 1)
- ZNF335 (zinc finger protein 335)
- ID1 (inhibitor of DNA binding 1)
- SCNN1A (sodium channel epithelial 1 subunit alpha)
- POLR1H (RNA polymerase I subunit H)
- MCPH1 (microcephalin 1)
- SRGAP3 (SLIT-ROBO Rho GTPase activating protein 3)
- ATXN1 (ataxin 1)
- TIAM1 (TIAM Rac1 associated GEF 1)
- SH3RF2 (SH3 domain containing ring finger 2)
- NDUFA3 (NADH:ubiquinone oxidoreductase subunit A3)
- H2BC18 (H2B clustered histone 18)
- COA5 (cytochrome c oxidase assembly factor 5)
- PDSS1 (decaprenyl diphosphate synthase subunit 1)
- SINHCAF (SIN3-HDAC complex associated factor)
- PRDX4 (peroxiredoxin 4)
- ALDH1A1 (aldehyde dehydrogenase 1 family member A1)
- PCBP1 (poly(rC) binding protein 1)
- JOSD1 (Josephin domain containing 1)
- CNTNAP3 (contactin associated protein family member 3)
- TIAM2 (TIAM Rac1 associated GEF 2)
- GNPAT (glyceronephosphate O-acyltransferase)
- ZNF57 (zinc finger protein 57)
- FZD7 (frizzled class receptor 7)
- MT-ND5 (mitochondrially encoded NADH dehydrogenase 5)
- MSX1 (msh homeobox 1)
- RPL7 (ribosomal protein L7)
- ZXDC (ZXD family zinc finger C)
- PGAM4 (phosphoglycerate mutase family member 4)
- RHOF (ras homolog family member F, filopodia associated)
- FKBP1A (FKBP prolyl isomerase 1A)
- PTPRJ (protein tyrosine phosphatase receptor type J)
- DAPK1 (death associated protein kinase 1)
- ACTN1 (actinin alpha 1)
- HMGA1 (high mobility group AT-hook 1)
- GAREM1 (GRB2 associated regulator of MAPK1 subtype 1)
- FAM133A (family with sequence similarity 133 member A)

Low expression (100):
FRMPD3, DNAH12, APOB, FAT4, SERBP1, CLIC3, RXRA, ARG2, SRD5A3, RXRG, MFSD8, HMCN1, RXRB, NR4A2, VGF, KMT5C, SGSH, RARA, DOCK11, MARS2, CCNDBP1, AGAP1, PLXNB1, FTH1, RAP1B,
SLC67A1, CRYBG2, C5, ABAT, CCDC90B, GZF1, ZNF564, CRIM1, HES1, DHRS13, MGLL, DYRK2, HBA1, ALDH3B1, FTL, IFITM3, PHF1, PPARGC1B, CDC37L1, CABLES2, SYTL1, CTNND2, KIRREL1, STARD5, FAM3A,
BBS1, ANKRD12, TTYH3, PCSK6, PCGF3, CARD8, RMND5B, DKK1, LANCL3, ITGAM, TSPYL2, ACE, ZNF707, BMERB1, SREBF2, RHOD, PDE3B, TM7SF3, YIPF3, LZTS1, NOTCH3, SYNE3, NKD2, SDC1, NRP1,
MTHFR, AKR1C2, DPYD, TBC1D13, ADIPOR1, DEPDC1, SFXN2, SLC2A3, TM7SF2, ABRAXAS1, NUMBL, ENPP5, ARHGEF39, GORASP1, ETNK2, CBARP, USH2A, NCOA3, BICRAL, DNAJB4, C7, LAMC2, FHIP1A, DNAL4, ALDH6A1

Set: SR 11237
Link: https://pubchem.ncbi.nlm.nih.gov/compound/127019
